Gene set: valproic acid-5582
Species: Homo sapiens
Database: Harmonizome dataset CMAP Signatures of Differentially Expressed Genes for Small Molecules
Set type: small molecule perturbation
Association: gene-small molecule associations by differential expression of gene following small molecule perturbation
Measurement: gene expression by microarray

Increased expression (100):
RUSC2 PLCB2 PIK3IP1 MPPE1 ADAMTS12 MDM2 FN1 CENPO EIF1AY SLC52A1 CA1 PMFBP1 CD226 PRB1 IGSF6 PTGIS MYOC IFFO1 ELL KRT31 LEFTY2 MMP14 IZUMO4 DGCR8 KCNA6
HEXIM1 HNF4A COL11A2 LTBP4 MTSS2 TCN1 SPRY1 PDCD6 ATP10B FBXO21 CDC42 SHOX2 OMG PRY CD4 PPARD SPRR2B MAPK11 ZFTRAF1 BEND5 HHAT R3HDM1 CBFA2T2 DNAI4 BST2
ZFP64 IKZF1 IFI6 ZNF235 KRT14 CYP1B1 GADD45G PTPRCAP MIP SRSF5 CDKN2A EFR3B ADRB1 PEG3 PCDH9 SLC49A3 KANK1 DTX2 CYP2C9 PRKACA PHKG1 SFTPD FCAR COL1A1 CLCA1
ASCL1 GGT1 TBXA2R ELAVL3 RAPSN ADAM22 CADM3 NOVA1 CDC42EP3 COL5A1 CLEC4E PCDHB12 DPF1 NECTIN1 ATP2B4 GJA9 KRTAP2-4 CD7 ZNF384 ALDOB IFNG PCDHB11 MBNL2 C3AR1 LLPH

Decreased expression (98):
- CTDP1 (CTD phosphatase 1)
- KIAA0319L (KIAA0319 like)
- PRKX (protein kinase cAMP-dependent X-linked catalytic subunit)
- SSNA1 (SS nuclear autoantigen 1)
- MMP15 (matrix metallopeptidase 15)
- COPZ2 (coat protein complex I subunit zeta 2)
- LOC100287590
- VAX2 (ventral anterior homeobox 2)
- TRDMT1 (tRNA aspartic acid methyltransferase 1)
- HSD17B1 (hydroxysteroid 17-beta dehydrogenase 1)
- LIN37 (lin-37 DREAM MuvB core complex component)
- CBL (Cbl proto-oncogene)
- VGF (VGF nerve growth factor inducible)
- SERPINA5 (serpin family A member 5)
- CDK3 (cyclin dependent kinase 3)
- LIN7A (lin-7 cell polarity scaffold A)
- ARID3B (AT-rich interaction domain 3B)
- PADI1 (peptidyl arginine deiminase 1)
- CRYBB2P1 (crystallin beta B2 pseudogene 1)
- TRAIP (TRAF interacting protein)
- XK (X-linked Kx blood group antigen, Kell and VPS13A binding protein)
- CRY2 (cryptochrome circadian regulator 2)
- NR1H2 (nuclear receptor subfamily 1 group H member 2)
- BFSP1 (beaded filament structural protein 1)
- LHX6 (LIM homeobox 6)
- H2AC14 (H2A clustered histone 14)
- HDAC5 (histone deacetylase 5)
- TMEM242 (transmembrane protein 242)
- NPFFR1 (neuropeptide FF receptor 1)
- NECAB3 (N-terminal EF-hand calcium binding protein 3)
- TCTN2 (tectonic family member 2)
- HOXA4 (homeobox A4)
- PCDHA6 (protocadherin alpha 6)
- SLIT2 (slit guidance ligand 2)
- DOC2A (double C2 domain alpha)
- RIN2 (Ras and Rab interactor 2)
- GPR87 (G protein-coupled receptor 87)
- ACSF2 (acyl-CoA synthetase family member 2)
- RFTN1 (raftlin, lipid raft linker 1)
- CIC (capicua transcriptional repressor)
- TMEM53 (transmembrane protein 53)
- SMPDL3B (sphingomyelin phosphodiesterase acid like 3B)
- DUSP8 (dual specificity phosphatase 8)
- FBXO22 (F-box protein 22)
- LINC00115 (long independently transcribed non-coding RNA 115)
- CST6 (cystatin E/M)
- LOC100286895 (cell division cycle 27 homolog pseudogene)
- QTRT1 (queuine tRNA-ribosyltransferase catalytic subunit 1)
- SLPI (secretory leukocyte peptidase inhibitor)
- NTF3 (neurotrophin 3)
- ZNF446 (zinc finger protein 446)
- PODXL2 (podocalyxin like 2)
- HERC3 (HECT and RLD domain containing E3 ubiquitin protein ligase 3)
- SLC38A12 (solute carrier family 38 member 12)
- PDK1 (pyruvate dehydrogenase kinase 1)
- CLEC16A (C-type lectin domain containing 16A)
- GCHFR (GTP cyclohydrolase I feedback regulator)
- TOM1 (target of myb1 membrane trafficking protein)
- STAG3L4 (STAG3 cohesin complex component like 4 (pseudogene))
- H1-3 (H1.3 linker histone, cluster member)
- ZNF768 (zinc finger protein 768)
- PGBD5 (piggyBac transposable element derived 5)
- NAGPA (N-acetylglucosamine-1-phosphodiester alpha-N-acetylglucosaminidase)
- NBEAL2 (neurobeachin like 2)
- LAMP3 (lysosome associated membrane protein 3)
- SLC12A8 (solute carrier family 12 member 8)
- SLC35F5 (solute carrier family 35 member F5)
- ARHGAP45 (Rho GTPase activating protein 45)
- ZBED1 (zinc finger BED-type containing 1)
- CTSK (cathepsin K)
- RNF19A (ring finger protein 19A, RBR E3 ubiquitin protein ligase)
- OSGIN1 (oxidative stress induced growth inhibitor 1)
- ZNF442 (zinc finger protein 442)
- ZNF580 (zinc finger protein 580)
- ITGA3 (integrin subunit alpha 3)
- TTBK2 (tau tubulin kinase 2)
- CRABP1 (cellular retinoic acid binding protein 1)
- TNFSF13 (TNF superfamily member 13)
- ISYNA1 (inositol-3-phosphate synthase 1)
- EXD3 (exonuclease 3'-5' domain containing 3)
- MFSD11 (major facilitator superfamily domain containing 11)
- KDM5C (lysine demethylase 5C)
- NEK11 (NIMA related kinase 11)
- KRT15 (keratin 15)
- DNM1 (dynamin 1)
- TRPM4 (transient receptor potential cation channel subfamily M member 4)
- FBXL6 (F-box and leucine rich repeat protein 6)
- PCDHB8 (protocadherin beta 8)
- GID4 (GID complex subunit 4 homolog)
- SIRT2 (sirtuin 2)
- CYP2B7P (cytochrome P450 family 2 subfamily B member 7, pseudogene)
- GLI3 (GLI family zinc finger 3)
- PLPP2 (phospholipid phosphatase 2)
- PIK3R2 (phosphoinositide-3-kinase regulatory subunit 2)
- MDM4 (MDM4 regulator of p53)
- ABCA7 (ATP binding cassette subfamily A member 7)
- GCNT1 (glucosaminyl (N-acetyl) transferase 1)
- MVD (mevalonate diphosphate decarboxylase)
